Gene list: Carvedilol-2000 mg/kg in Corn Oil-Rat-Liver-3d
Species: Rattus norvegicus
Database: Enrichr library DrugMatrix
Set type: genes differentially expressed in rat or human cells and tissues after a compound
Resource: https://ntp.niehs.nih.gov/drugmatrix/

Up-regulated or higher (306):
Abcb6, Abcc3, Acaa1b, Acaa2, Acadl, Acsl4, Acss2, Adamtsl4, Adora3, Ak3, Akr1a1, Akr1c14, Akr1d1, Akr7a3, Alcam, Amfr, Aox1, Ap2m1, Aph1a, Apoa1, Apoa5, Apoe, Arf4, Arl2bp, Asgr2,
Tat, Atp5f1c, Atp5f1d, Atp5mc2, Atp6ap2, Atp6v1c1, Azgp1, Bnip3l, Bri3, Bsg, Btbd2, Btg2, C4bpa, Calm3, Camk1, Capn15, Cavin3, Ccni, Cd63, Cd74, Cdh1, Cdh17, Cdipt, Chst10, Cidea,
Cldn3, Clu, Cnp, Cnppd1, Comtd1, Cops4, Cp, Cpn1, Cpt1a, Cr1l, Cstb, Ctsd, Ctsl, Cxcl9, Cyb5a, Cyp1a1, Cyp1a2, Cyp2c22, Cyp2c6, Cyp2e1, Cyp3a23-3a1, Cyp51, Cyp7a1, Degs1, Dhrs1,
Diaph1, Dnpep, Dpp4, Dusp3, Dynll2, Ebpl, Eef2, Enc1, Epb41l5, Epcam, Ephx1, Ets2, F5, Fabp2, Fcgrt, Fgf2, Fkbp1a, Fmo5, Furin, Fzd5, Gabarap, Gadd45a, Gc, Gda, Gdi2,
Glmp, Glul, Glyatl2, Gnb1, Gpnmb, Gsta2, Gstm1, Gsta3, Gstt3, Guk1, Gusb, Haao, Hexa, Hmga2, Hmgcr, Hmgcs1, Hmgn1, Hnrnpk, Hp, Hpn, Hprt1, Hrg, Hspa5, Hspa8, Hspb8, Ibsp,
Idi1, Ifrd1, Immt, Ip6k1, Isyna1, Itih4, Jun, Kdelr1, Kgd4, Klf6, Pnp, Kmt2b, Lamp1, Lamtor1, Lcn2, Lhpp, LOC120101643, LOC120102456, Lsr, Lss, Lurap1l, Mag, Mal2, Manba, Manbal,
Mat2b, Mgat3, Mgmt, Minpp1, Mmp15, Mpnd, Msmo1, Mvd, Mvk, Myadm, Myh9, Napa, Nedd4, Ninj1, Nit1, Nlgn2, Nme3, Nop53, Nop9, Nptxr, Nqo1, Nrbp2, Odc1, Orm1, Osbpl9,
Osgin1, Pabir1, Pawr, Pbld1, Pcbp1, Pccb, Pcsk7, Pdia3, Pdlim1, Pecr, Perp, Pgam1, Phlda3, Pitpnm1, Pkdcc, Pklr, Pla1a, Plin3, Plpp2, Pmpca, Pmvk, Pnpla2, Pold4, Pon1, Popdc2,
Ppp2ca, Ppp2cb, Ppp4r3a, Prdx2, Prelid1, Prps1, Psma1, Psmb3, Psmc1, Psmc2, Psmc4, Psmd2, Psmd3, Psme1, Psme2, Psme4, Pts, Puf60, Pxmp4, Rab11a, Rbis, Retsat, Rex1bd, RGD1564906, RGD1565157,
Rheb, Rhoc, Rnaset2, Rpl10, Rpl10a, Rpl12, Rpl23, Rpl39, Rpl6, Rps15, Rps19, Rps20, Rps3a, Rps6, Rpsa, RT1-Da, Sar1b, Sc5d, Scarb1, Sdf4, Selenbp1, Serpina10, Serpina3n, Sert1, Sf3b2,
Slc22a1, Slc22a18, Slc25a10, Slc27a2, Slc34a2, Slc38a2, Smad5, Sod2, Son, Spp2, Sptbn1, Srrm2, Stap2, Stat3, Stbd1, Sult1a1, Sult1e1, Swi5, Tacr1, Tagln2, Taldo1, Tcp1, Tm9sf2, Tmem134, Tmem176a,
Tmem223, Tmem50a, Tmt1a, Tnfrsf12a, Tnfsf12, Tollip, Tprg1l, Tpsb2, Tpt1, Tsku, Tst, Txn1, Ube2b, Ube2z, Ubl3, Ubl4a, Ugdh, UGT1A6, Ugt2b15, Urah, Uso1, Usp3, Usp5, Vdac3, Vim,
Vmp1, Wbp2, Wdr1, Ywhag, Ywhah

Down-regulated or lower (294):
Aadac Abca8a Abi1 Acadm Acat1 Acly Acox1 Acsl1 Acta2 Acy1 Adh1c Adi1 Adipor2 Adtrp Ahcy Alad Alb Aldh3a2 Amacr Anapc11 Ang Anp32a Apcs Apoa2 Apoc1
Asgr1 Asic3 Atp5f1a Atp5mc1 Atp5mc3 Atp5mf Avpr1a Bet1 Bkgd Bola1 C18h18orf32 C3 C4bpb C5h1orf210 C9 Ca3 Carhsp1 Cbr4 Cbs Ccdc80 Ccl6 Cd14 Cd302 Cdc42 Cdo1
Cela1 Cept1 Ces1c Ces1e Cideb Cisd3 Clec4f Clp1 Clpx Cmbl Comt Cops9 Cox5a Cpb2 Cpq Creg1 Crem Crot Csde1 Cth Ctsc Cxcl12 Cyp2a2 Cyp2c11 Cyp2f4
Cyp3a18 Cyp4f6 Dcxr Ddc Ddhd1 Dgat2 Dhtkd1 Dnajc12 Dnase1l3 Dpys Echdc2 Eci3 Eef1b2 Egfr Ehhadh Emc3 Enpep Enpp2 Ephx2 Esd Etfb F10 Fabp1 Fabp7 Fads1
Fads2 Fah Fbp1 Fcna Fetub Fgb Fh Fmo1 G0s2 G6pc1 Gbe1 Gck Gckr Gjb1 Gk Gne Gnmt Grpel1 Gucy1b2 H1f0 Hacd2 Hacl1 Hadh Hal Hao2
Hebp1 Hsd17b10 Hsd17b2 Hsd17b6 HSD3B Hspb3 Hspe1 Icam1 Igfbp3 Il1rap Il33 Isca2 Itih3 Khk Klkb1 Kmo Kynu Lage3 Lamtor2 Lcat Ldha Ldhal1 Lias Lipc Lman1
LOC100910973 LOC685548 Lrp1 Lrpprc Ltbp4 Lypla1 Maob Map2k5 Mbl1 Mcee Mdh2 Mgat4b Mgst1 Mogs Mpc1 Mpst Mrpl15 Mrpl43 Mrps23 Mrps25 Mrps35 Mrps5 Msrb1 Mtarc1 Mtarc2
Mtch2 Myd88 Ndufb10 Ndufb8 Ndufs7 Ndufv2 Nfib Nipsnap1 Nit2 Nr0b2 Nrep Nt5e Nupr1 Otc P4hb Papss2 Park7 Pck1 Pdcd2 Pdia4 Pemt Pgap6 Pgk1 Pgrmc2 Plaat3
Plbd1 Plekhb1 Plg Plpp3 Ppa1 Ppif Ppp1r3c Ppp2r1b Prdx1 Prdx4 Prlr Prodh2 Prph Psma4 Psmg1 Pttg1ip Pxmp2 Pyroxd2 Ran Rcbtb2 Rdh16 Rdh5 RGD1561181 RGD1565889 Rida
Rnase4 Rpl29 Rpl32 Rpl35a Rps10 Rps17 Rps8 Scp2 Sdc2 Sdf2l1 Selenoi Selenop Sephs2 Serf2 Serpina11 Serpina3c Serpina3m Serpind1 Serping1 Serpini2 Shmt2 Sigmar1 Slc10a1 Slc16a1 Slc19a2
Slc22a7 Slc25a3 Slc25a30 Slc2a2 Slc37a4 Slc38a3 Slc6a13 Smim14 Snrnp25 Sod1 Sparc Spcs3 Srd5a1 Stac3 SULT1C1 Sult2a1 Tarbp2 Timm10 Timm13 Timm23 Tln2 Tmbim6 Tmed7 Tmem150a Tmem205
Tmem256 Tnfrsf9 Tram1 Trap1 Tsc22d1 Tspan12 Ttn Tuba1b Ugp2 Upb1 Uqcc2 Uqcrc2 Vegfa Vkorc1 Vtn Yipf1 Zfand6 Zfp36l1 Znrf1
